Organism: Homo sapiens
Source: Enrichr library Table Mining of CRISPR Studies
Set type: hits from tables of published CRISPR screens

Genes (15):
- AMPD2 (adenosine monophosphate deaminase 2)
- DNMT1 (DNA methyltransferase 1)
- DNMT3B (DNA methyltransferase 3 beta)
- HDAC11 (histone deacetylase 11)
- HDAC5 (histone deacetylase 5)
- HDAC6 (histone deacetylase 6)
- HDAC7 (histone deacetylase 7)
- HDAC8 (histone deacetylase 8)
- HDAC9 (histone deacetylase 9)
- IDH1 (isocitrate dehydrogenase (NADP(+)) 1)
- IDH2 (isocitrate dehydrogenase (NADP(+)) 2)
- MBD4 (methyl-CpG binding domain 4, DNA glycosylase)
- TDG (thymine DNA glycosylase)
- TET1 (tet methylcytosine dioxygenase 1)
- TET3 (tet methylcytosine dioxygenase 3)

Gene list: Zygotes processes acetylation histone methylation, PMC6250703 (Table1)
Study: PMC6250703
